NN-Dimethylformamide-1400 mg/kg in Saline-Rat-Bone marrow-3d
Rattus norvegicus, Enrichr library DrugMatrix

Set type: genes differentially expressed in rat or human cells and tissues after a compound
Resource: https://ntp.niehs.nih.gov/drugmatrix/

Up-regulated or higher (379):
Mtarc2, Slc12a2, Tk1, Pias1, Psma6, Fcgrt, Anp32e, Ola1, Prg2, Ldhal1, Hdac1, Npm1, Hp, Cops4, Dusp7, Ctbp1, Triobp, Lypla2, Tpp1, Cmpk1, Timm13, Oas1k, Actl6a, Zranb2, Mvk,
Nup35, Sdf4, Glod5, Atp5f1d, Selenbp1, Txn1, Atg12, Skap2, Ifngr1, Cdca8, Pck2, RGD1564906, Cbll1, Polr2f, Pon2, Srgn, Net1, Myh9, Stmn1, Tnfsf13, Anxa1, Rps7-ps20, Ldha, Alox15, Ilk,
Bpgm, Tln2, Babam2, Hspe1, Rps19, Cnp, Pld2, Ibsp, Rpl10a, Prkar2a, Wdr13, Dnmt1, C1qbp, Adra1b, Kdelr2, Mrfap1, H1f0, Grn, Mgst1, Asxl1, Dhrs11, Plpp6, Emc10, Rack1, Papss1,
Snx3, Ppp1r21, Psmb7, Atp5pb, Pnp, Hk1, Ccl6, Cfl1, Tnf, Tmem14c, Ehd1, LOC100910973, Tagln2, Dstn, Gabarap, Rtl8a, C1qb, Pgk1, Dnase1l3, Ndufv2, Nedd4, Ptpn7, Selenow, Pttg1ip, Hp1bp3,
Psmc1, Septin5, Irf7, Rpl32, Cdkn2c, Chst12, C1h11orf58, Ivns1abp, Gpbp1, F5, Lsm3, Fcnb, Calm2, Itm2c, Prdx1, Serp1, Smarcc1, Rpl39, Ptpro, Urod, Ap1s2, Nipsnap3a, Flna, Farsb, Hmgb2,
Clns1a, Nkg7, Sars1, Ca2, Tln1, G3bp2, Rilpl2, Tmem176a, Cltc, Calm3, Tcp1, Tuba1b, Ypel4, Chmp5, Numa1, Rps20, Tubb5, Smad5, S100a4, Nherf1, Gsta2, Alox5ap, Pabir1, Mfn2, Prdx2,
Papola, Ssr2, Txnip, Atp5f1a, Rnpep, Ermp1, Atp6v1a, Ppp1r18, Smpd1, Rbm10, Unc93b1, Arhgdib, Swi5, Sod1, Copa, Ap2m1, Rpl23, Gtf2h5, Plac8, Tent4b, Rps6, H2az2, Ankrd13c, Sparcl1, Pdlim1,
Tmed9, Cs, Chst10, Cd63, Rps3a, Klhl22, Uqcrc2, Smim7, Ctdsp1, Derl1, Lamp1, Stradb, Tram1, Vdac2, Rbis, Hspa8, Srsf11, Stt3b, Oser1, Eif4e2, Rb1, Sephs2, Gsap, Snrpa, Tmed7,
Ckap5, Papolb, Fgl2, Cr1l, Katnbl1, Med24, Fhl1, Baz1a, Rab8b, Dapk1, Gripap1, Aif1, Cndp1, Ddx42, Rsl1d1, Ubxn6, Nfe2, Gstp1, Spon2, Churc1, Mpst, P4hb, Rpsa, Tmem223, Tmed10,
Ankib1, Igfbp5, Cope, Cux1-ps1, Zfp422, Hsbp1, Rnaset2, Vdac3, Golga7, Rps10, Supt16h, Rhog, Ctsz, Chd4, Slc40a1, C1qa, Eri1, Dek, Rheb, Tyrobp, Ccng1, Vcam1, Ahcy, Rtn1, Plpbp,
Atp5po, Polr2g, RGD1561181, Pdcd6ip, Rbm3, Rab5if, Gmfg, Fermt3, H2ax, Lcp1, Cdk1, Lsm5, Ppp4r3a, Bri3, Rfc3, Ube2e2, Pcna, Tpm4, Cggbp1, Acaa2, Slc25a3, Ppp1cc, Sptbn1, Atp5mc2, Wdr83os,
Spcs3, RT1-DMb, Fancd2, Sdcbp, Rps5, Lgals3, Rps8, Ppp1cb, C2, Cks2, Mrpl18, Psme1, Scarb1, Pdia3, Cxcl12, Runx1, Nedd8, Tmed2, Stard7, Tsc22d1, Hmgn3, Polr1h, Pklr, Macroh2a1, Psma5,
Rpl12, Apoa1, Arih1, Sec31a, Ubl3, Cox5a, Vps25, Stip1, Cept1, Rps15, Hnrnpf, Uso1, Ifit3, Rpl10, Ghdc, Alad, Vps51, Ctss, Fech, Fcna, Npy, RBMXRT, Capg, Pgam1, C1qc,
Tle5, Cdc42ep3, Bex3, Npc2, Zfp36, Rrp7a, Snrpel1, Ppp2r1b, Ndufb8, Tmem256, Ywhah, Ran, Atp2b1, Arf4, Rnasel, Cox7b, Rpl29, Sec11a, Selenop, Mdh2, Acta2, Mmp14, Trappc2l, Ube2l6, Fem1b,
Tfrc, Gtf2b, Dynll1, Ostf1, Selenof, Nlgn2, Kcna2, Mrps12, Zfp36l2, Hprt1, Sh3bgrl3, Rnf130, Eif3h, Prps1, Vim, Ceacam1, Micos10, Galnt2, Cox18, Pola2, Tollip, Faap24, Smim8, Rad23b, Lgals3bp,
Irf9, Hnrnpk, Ndufb10, Rps17

Down-regulated or lower (221):
Arl5c, Snw1, Pmvk, Ypel3, Med25, Fbxo7, Dhrs1, Tardbp, LOC312678, Rpl6, Map3k12, Cyp51, Pom121, Baz1b, Ttn, Abcb6, Mrps5, Dennd5a, Ptafr, Akap17a, Prf1, Sert1, Etf1, Rhot1, Git2,
Tmem50a, Lyl1, Zc3h7a, Clk4, Lig4, Ucp2, Ube2z, Gnb1, Tcof1, Prr14, Vwf, Rbbp7, Col9a2, Atp5mc3, Adi1, Hmga2, Puf60, Rsad2, Fth1, Pip4k2a, Atp6ap2, Acsl4, Smap2, Trpc4ap, Tacr1,
Nup210, Mrps35, RGD1563521, Bach1, Kifc1, Nme1, Gclm, Larp4b, Taldo1, Lyz2, Adprs, Creg1, Limd2, Ndufa5, Mpp1, Tmcc2, Ythdf1, Use1, Bcas2, Adam10, Gpnmb, Cd74, Tcp11l2, Rassf5, Spc24,
Pik3cd, Tsc22d4, Zup1, Uhrf2, Psme4, Ikzf5, Slc25a52, Ccni, Col1a1, Kel, Tmem222, Sparc, Sf3b2, Polr1c, Plcl2, Son, Lsp1, Prex1, Pts, Tmpo, Axin1, Gadd45a, Cxxc5, Zbtb7a, Ubqln1,
LOC685548, Popdc2, Mob2, Dusp11, Cisd1, Fam76a, Rbbp6, Furin, Arid2, Etnk1, Tmod1, Kcnn4, Cnot8, Ptpn6, Eif5, Pecr, Slpi, Blzf1, Rsrc2, Tubb4b, Zfx, Scamp2, Tnc, Ip6k1, Tpcn1,
Fam120a, Khk, Eef1b2, Bms1, Gpcpd1, Col10a1, Ddx1, Amfr, LOC120102456, Acyp1, Cic, Sike1, Abt1, Tprg1l, Urah, Zmat2, Ptp4a3, Atosb, Cpeb4, Ccdc47, Atp6v1c1, Memo1, Cenpt, Kat2b, Adora1,
Carhsp1, Uba2, Prph, Prr13, Brpf1, Ubqln4, Dennd4b, Pitpnm1, Rgr, Abcb10, Asb8, Mknk1, Pth2r, Mtmr6, Smc3, Gtpbp2, Atp6v0b, Lig1, Btrc, Wbp2, Hal, Prpf38b, Hemgn, Arrb2, Hbs1l,
Btg2, Srd5a3, Cdr2, Nudt21, Ube2b, Psmd4, Lsm12, Atp5f1c, Psmc2, LOC682398, Ccdc59, Cma1, Top1, Spats2, Adora3, Larp7, Pan3, Psma4, Hipk1, Hspa5, Synj1, Fam117a, Psmb4, Nap1l4, Prcc,
LOC366772, Pum3, Atg16l1, Chordc1, Kmt5c, Pgap6, Rps11, Rbm18, Cdipt, Rock2, Gda, Bnip3l, Isca1, Rnf10, Syvn1, Alas2, Jchain, Xpo7, Dohh, Tmem147, Cd53
